# Famciclovir-1200 mg/kg in Saline-Rat-Liver-1d

Organism: Rattus norvegicus
Source: Enrichr library DrugMatrix
Set type: genes differentially expressed in rat or human cells and tissues after a compound
Resource: https://ntp.niehs.nih.gov/drugmatrix/

Up-regulated or higher (274):
Sert1, Stbd1, Nr1h4, Zfp354a, Serpind1, Lamp2, Mpc1, Scn4a, Hhex, Acvrl1, Smim7, Slc10a1, Ca3, Map3k12, Alad, Slc6a13, Klhl24, Tmem205, Acaa1b, Stradb, Smagp, Mst1, RGD1563521, Dhtkd1, Vps51,
Tob2, Cyp2c22, Sctr, Rac1, Sar1b, Proc, Cyp2c6, Vps25, Abcc2, LOC120101643, Gck, Rpl6, Haao, Clu, Plpp3, Chd4, Serp1, Azgp1, Ndufb11, Smad5, Lurap1l, Dmgdh, Cyp2a2, Gstm1, Sccpdh,
Cyp3a18, Slc7a9, HSD3B, Chst10, Nr1i2, Pigr, Gldc, Ttc1, Inhbe, Apoc1, Psmb7, Zfhx4, Pdlim1, Cdc42, Mbl1, Pc, Banf1, Dusp7, Map2k5, Ppp1r3c, Cept1, Ivns1abp, Rnasek, Canx, Rack1,
Ddc, Cxxc5, Cope, C13h1orf115, Pkdcc, Arf4, Ephx2, C4bpa, Adtrp, Serpina3c, Rps15, Mrpl50, Id3, Mag, Slc40a1, Slc27a2, Cpn1, Gja3, Nr3c1, LOC100125365, Sec11a, Shmt2, Fkbp1a, Bri3, Ctsc,
Nupr1, Fmo5, Hp, Cfi, Enpp2, Hand1, Insig2, Sc5d, Clcn1, Tacr1, Dnaja2, Hsd17b6, Gamt, Cycs, Rab11b, Clpx, Hao2, Acsl1, Herpud1, Cd63, Hrg, Adss2, Prelid1, Mmp2, Baat,
Med1, Pnp, Akr7a3, Cdk9, Hsd3b7, Faap24, Atp6v1a, Ghdc, Ebp, Atp5f1d, Cideb, Rnf5, Cyp3a9, Dnajb9, Gsta2, Fbxw11, Akr1d1, Adipor2, Dram2, Gucy1b2, Pnrc1, Hoga1, Nherf1, Atosa, Tmem176a,
Araf, RGD1561181, Isca2, Pcmtd2, Akr1a1, Lage3, Ibsp, Crem, Ppp2r1b, Eif4a1, Nlgn2, Gjb1, Hspa13, Msmo1, Selenbp1, Tfg, Slc2a2, Atp5mc1, Tuba1b, Acsl4, Popdc2, Htra1, Mgat1, Txn1, Csad,
Hmga2, Ppp1ca, Pgam1, Pemt, Acyp1, Ces1c, Glmp, Lman1, Mrps5, Cyp3a23-3a1, Ebpl, Sult1e1, Gda, Dnajc3, Apoa1, Cldn3, RT1-Da, Ahcy, Asgr2, Apoa5, Slc37a4, Selenoi, Cth, Atp13a1, Higd2a,
Trim11, Mrfap1, Lsr, Bsg, Tent2, Cyp1a2, Rita1, Cops9, Copz1, Snx3, Rab11a, Plg, Grpel1, Icam1, Cyp2c11, Tsku, Atp5pb, Marchf6, Dpyd, Psmd4, Agxt2, Srsf11, Ssr2, Ephx1, Alb,
Adora3, Psma1, Wbp2, Khk, Mrpl15, Cpq, Tprg1l, Pbld1, Macrod1, Adamts1, Kmt2b, Etf1, Ncl-ps1, Pole4, Kti12, Nipsnap3a, Fmo3, Ldhal1, Serpina3n, Pxmp4, Ssna1, Cpne3, Brd2, Hacl1, Egfr,
Col18a1, Cyb5a, Comt, Arf5, Emc3, Abhd14b, Ddx6, Pdia5, Abcb6, Smim14, Stmp1, Ugt2b15, Pck1, Cela1, Decr1, Glod5, Pecr, Ube2b, Ak3, Hspa8, Tat, Lrp11, Tpm4, Creg1

Down-regulated or lower (326):
Aadat, Abcb11, Abcf2, Acadl, Acads, Acadvl, Acly, Acss2, Adh1c, Adhfe1, Afg3l2, Aifm1, Ak2, Akap4, Akr1c14, Akr1c3, Aldh3a2, Aldh6a1, Amacr, Amfr, Anapc5, Ang, Apcs, Apoa2, Apoe,
Aqp5, Arg1, As3mt, Atp5f1a, Atp5f1c, Atp5mc2, Atp5mc3, Atp5mf, Atp6v0b, Avpr1a, Babam2, Bckdhb, Bet1, Bkgd, Bnip3l, C18h18orf32, C1s, C3, C4bpb, C9, Cavin3, Ccl6, Cd302, Cdc50a, Cdo1,
Cdv3l1, CES5, Chchd3, Chdh, Chpt1, Churc1, Ciao2a, Cisd1, Cisd3, Clta, Coa5, Cox7b, Cp, Cpb2, Cuta, Cxcl12, Cyp2e1, Cyp7a1, Dgat2, Dhrs3, Uox, Dnpep, Dpp4, Dus1l, Ece1,
Echdc2, Eci3, Eef1b2, Eef1g, Eif3h, Enpp3, Erlin1, Esd, Etfb, F10, Fabp1, Fads2, Fahd1, Fahd2a, Fam120a, Fam162a, Fasn, Fbp1, Fbxw5, Fcna, Fetub, Fgb, Ftcd, Fth1, G0s2,
G6pc1, Gbe1, Gc, Gcgr, Gdf15, Glul, Glyatl2, Gnmt, Gsta3, Gtf2h5, Hibadh, Hmgb1, Hnrnpf, Hnrnpk, Hnrnpm, Hsbp1, Hsd17b10, Hsd17b2, Hspa5, Hspb3, Hspe1, Hypk, Ilk, Immt, Ip6k1,
Itih3, Itih4, Ivd, Kank1, Kdelr1, Kdelr2, Kgd4, Kmo, Lamtor2, Lamtor4, Lcat, Ldha, Lipc, Lrpap1, Ltap1, Luc7l2, Lypla1, Manf, Marveld1, Mcee, Mgmt, Mgst1, Mien1, Mif, Mocs1,
Mrpl11, Mrpl14, Mrpl16, Mrpl27, Mrpl28, Mrpl53, Mrps16, Mrps35, Mrps7, Msrb1, Mtarc1, Mtarc2, Mvd, Naxd, Ndfip1, Ndufa3, Ndufa5, Ndufb10, Ndufb5, Ndufb7, Ndufb8, Ndufs2, Ndufv2, Nedd4, Nit1,
Nit2, Nme2, Nomo1, Nop10, Nptxr, Nr1h3, Nrep, Nudt7, Oaf, Orm1, Os9, Osgin1, P4hb, Pacc1, Pah, Park7, Pcca, Pccb, Pdcd6, Pdia3, Peli1, Pfkfb1, Pgap6, Pgcka1, Phb2,
Pitpnb, Plau, Pmpca, Polg2, Ppa1, Ppcs, Prdx4, Prkd3, Prodh2, Prph, Psma5, Psmb3, Psmb4, Psmc1, Psmc2, Psmg1, Pts, Pttg1ip, Pxmp2, Rab29, Rab5if, Ran, Rbbp7, Rbis, Rbm8a,
Rbp1, Rcl1, Reep6, Retsat, RGD1309362, RGD1565157, RGD1565889, Rida, Rnase4, Rnaset2, Rnf130, Rnls, Rpl10, Rpl10a, Rpl23, Rpl29, Rpl32, Rpl35a, Rpl39, Rps10, Rps11, Rps17, Rps19, Rps20, Rps3a,
Rps5, Rps6, Rps8, Samm50, Scp2, Sdc2, Sdhb, Sdhd, Selenoh, Selenop, Serpina10, Serping1, Slc19a2, Slc22a1, Slc22a18, Slc25a25, Slc25a3, Slco2b1, Slpi, Smap2, Snrnp25, Snrpb, Snrpel1, Snw1, Sod1,
Son, Sparc, Spp2, Srd5a1, Srsf5, St3gal6, Stard10, Suclg1, Sult1a1, Sult2a1, Sumo3, Swi5, Tars1, Tbca, Tcp1, Tgoln2, Timm10, Tm9sf2, Tmem150a, Tmem183a, Tmem208, Tmem50a, Tnfaip1, Tollip, Tpt1,
Tram1, Trap1, Tspan31, Tst, Tubb4b, Txnip, Tyrobp, Ugdh, Ugp2, UGT1A6, Upb1, Uqcrc2, Uqcrh, Urah, Urod, Use1, Vdac2, Vdac3, Wfdc2, Wsb2, Xpo7, Yars1, Ybx3, Zc3h15-ps3, Zfp36l1,
Zfp469
